BRD-K40175214_torin-1_MCF7_24_h_1.11_um
Homo sapiens, Harmonizome dataset LINCS L1000 CMAP Signatures of Differentially Expressed Genes for Small Molecules

Set type: small molecule perturbation
Association: gene-small molecule associations by differential expression of gene following small molecule perturbation
Measurement: gene expression by L1000 assay

Increased expression (171):
1060P11.3, ABCC3, ACKR3, ACVR1B, ADM, ANKRD36B, APOD, AREG, ARHGAP29, ATF4, ATP5MC2, ATP9A, BHLHE41, BNIP3L, BTF3, BTG1, C1RL, CALCOCO1, CAMK2N1, CAMLG, CAST, CCNB1IP1, CCNG1, CCNG2, CD24,
CDK5RAP3, CEACAM6, CHN1, CP, CREBL2, CRISP3, CTDSP2, CTSL, DDIT4, DEPP1, DHRS3, DIAPH2, EFNA1, EIF3E, EIF3F, EIF3G, EIF3H, EIF3L, EIF4A2, EIF4B, ERBB2, ERBB3, EVL, FAXDC2, FOXN3,
FOXO3, FOXO4, FXR1, FXYD2, GADD45B, GATA3, GATAD1, GCC2, GLUL, GOLGA8A, GOLGA8B, GOLGA8H, GPNMB, GPR137B, GRB7, GSDMB, GUSBP3, H2AC25, H2AC6, H2BC5, HBP1, HES1, HLA-E, HMOX1, HOOK2,
HSD17B11, ICA1, IFITM1, IGBP1, IGF1R, IMPDH2, INHBB, INPP4B, JUND, KLHL24, KYNU, LETMD1, LOC399491, LTA4H, LXN, MAFB, MARCHF6, MARCKS, MARCKSL1, MARF1, MKRN1, MMP7, MT1F, MT1G, MT1H,
MT1X, MTUS1, MXI1, MYC, NAP1L1, NOP53, NPTX2, NSA2, NUPR1, OGA, OPHN1, OPTN, PABPC3, PABPC4, PAN2, PCBP2, PCMTD2, PGGHG, PHB2, PIGP, PIK3IP1, PILRB, PKD1P1, PNMA2, PNRC1,
POLR1D, RALGDS, RAP1GAP, RARRES1, RB1CC1, RGS10, RGS5, RNASET2, RNF130, RPL22, RPL31, RPL36, RPS11, RPS14P3, RSRP1, SCAMP1, SDC4, SELENOP, SH3BGRL, SLC12A2, SLC38A2, SNHG32, SOX4, SOX9, SPATA20,
SPSB3, ST6GALNAC2, SYF2, SYT17, TARBP1, TFAP2B, TGFBI, TMEM140, TNFSF10, TOMM20, TPP1, TSC22D3, TTC3, TUBA1A, UTP14A, VAT1, WDR45, YPEL5, ZHX2, ZNF277, ZNF91

Decreased expression (87):
ABCD3 ACLY ACOT7 ADH1B AGT AK1 BCHE BIRC5 BRCA1 BTG3 CCNA2 CCNB2 CCND3 CCNE2 CDC25A CDC6 CENPN CKS1B CPM CSE1L DKK1 DTL EBP EFEMP1 EIF1AX
ENO1 EREG FABP5 FEN1 FGF2 FLRT2 GALE GINS1 GINS2 GLIPR1 H2AX HAT1 HOPX HSPA14 HSPA8 ICMT IMPA2 JPT1 LAPTM4B LMNB1 LMO4 LTF MALL MCM10 MCM5
MCM6 MELK MRPS12 NAT1 NAV3 NCAPD3 NME1 NUP98 ODC1 PBK PCNA PGC PGK1 PNP POLE2 POLR3K PPIF PPP2R1B PRDX1 PSMC3 PSMD11 RFC2 RRM1 RRM2 SAC3D1
SERPINA1 SERPINA6 SKP2 SLIT2 TK1 TUBB6 TUBG1 TUSC3 TYMS USP13 USP14 ZWINT
